Organism: Homo sapiens
Source: Harmonizome dataset LINCS L1000 CMAP Signatures of Differentially Expressed Genes for Small Molecules
Set type: small molecule perturbation
Association: gene-small molecule associations by differential expression of gene following small molecule perturbation
Measurement: gene expression by L1000 assay

Increased expression (83):
- 1060P11.3
- AAMDC (adipogenesis associated Mth938 domain containing)
- ABAT (4-aminobutyrate aminotransferase)
- ACOT7 (acyl-CoA thioesterase 7)
- ADCY9 (adenylate cyclase 9)
- ALDH2 (aldehyde dehydrogenase 2 family member)
- ALDOC (aldolase, fructose-bisphosphate C)
- ARL3 (ARF like GTPase 3)
- ASMTL (acetylserotonin O-methyltransferase like)
- BIK (BCL2 interacting killer)
- BZW2 (basic leucine zipper and W2 domains 2)
- CALM1 (calmodulin 1)
- CITED2 (Cbp/p300 interacting transactivator with ED-rich tail 2)
- CKS2 (CDC28 protein kinase regulatory subunit 2)
- CYB5A (cytochrome b5 type A)
- CYB5R1 (cytochrome b5 reductase 1)
- DDAH1 (dimethylarginine dimethylaminohydrolase 1)
- DHCR24 (24-dehydrocholesterol reductase)
- DUSP14 (dual specificity phosphatase 14)
- EFNB2 (ephrin B2)
- FAR2 (fatty acyl-CoA reductase 2)
- FCER1G (Fc epsilon receptor Ig)
- FOXO4 (forkhead box O4)
- FUCA1 (alpha-L-fucosidase 1)
- GADD45B (growth arrest and DNA damage inducible beta)
- GAS6 (growth arrest specific 6)
- GNAI2 (G protein subunit alpha i2)
- GSDMB (gasdermin B)
- HAL (histidine ammonia-lyase)
- HAMP (hepcidin antimicrobial peptide)
- HEBP1 (heme binding protein 1)
- HMGCS1 (3-hydroxy-3-methylglutaryl-CoA synthase 1)
- HSPA1A (heat shock protein family A (Hsp70) member 1A)
- HSPA2 (heat shock protein family A (Hsp70) member 2)
- IFI6 (interferon alpha inducible protein 6)
- IFIT1 (interferon induced protein with tetratricopeptide repeats 1)
- IMPA2 (inositol monophosphatase 2)
- INHBA (inhibin subunit beta A)
- IRF7 (interferon regulatory factor 7)
- ISG15 (ISG15 ubiquitin like modifier)
- ITM2A (integral membrane protein 2A)
- ITM2C (integral membrane protein 2C)
- KCTD5 (potassium channel tetramerization domain containing 5)
- KLK5 (kallikrein related peptidase 5)
- LGMN (legumain)
- MARCHF2 (membrane associated ring-CH-type finger 2)
- MICAL2 (microtubule associated monooxygenase, calponin and LIM domain containing 2)
- MLF1 (myeloid leukemia factor 1)
- MT1E (metallothionein 1E)
- MT1F (metallothionein 1F)
- MT1G (metallothionein 1G)
- MT1H (metallothionein 1H)
- MT1HL1 (metallothionein 1H like 1)
- MT1X (metallothionein 1X)
- MT2A (metallothionein 2A)
- MYB (MYB proto-oncogene, transcription factor)
- NFKBIB (NFKB inhibitor beta)
- PLA2G15 (phospholipase A2 group XV)
- PRSS2 (serine protease 2)
- PTPRE (protein tyrosine phosphatase receptor type E)
- RAB11FIP1 (RAB11 family interacting protein 1)
- RIMS3 (regulating synaptic membrane exocytosis 3)
- RNF128 (ring finger protein 128)
- RPS6KA2 (ribosomal protein S6 kinase A2)
- RTN3 (reticulon 3)
- RUBCNL (rubicon like autophagy enhancer)
- SLC25A14 (solute carrier family 25 member 14)
- SLC46A3 (solute carrier family 46 member 3)
- SMYD3 (SET and MYND domain containing 3)
- SPINT2 (serine peptidase inhibitor, Kunitz type 2)
- STXBP1 (syntaxin binding protein 1)
- TBX2 (T-box transcription factor 2)
- TCFL5 (transcription factor like 5)
- TGFA (transforming growth factor alpha)
- TNFSF10 (TNF superfamily member 10)
- TPST2 (tyrosylprotein sulfotransferase 2)
- TSPAN13 (tetraspanin 13)
- TSPAN7 (tetraspanin 7)
- TUBB2A (tubulin beta 2A class IIa)
- UST (uronyl 2-sulfotransferase)
- WDTC1 (WD and tetratricopeptide repeats 1)
- WFS1 (wolframin ER transmembrane glycoprotein)
- ZSCAN18 (zinc finger and SCAN domain containing 18)

Decreased expression (113):
- WIPF1 (WAS/WASL interacting protein family member 1)
- EIF4A1 (eukaryotic translation initiation factor 4A1)
- UBE2E3 (ubiquitin conjugating enzyme E2 E3)
- VCAN (versican)
- EREG (epiregulin)
- RRS1 (regulator of ribosome synthesis 1)
- HNRNPA0 (heterogeneous nuclear ribonucleoprotein A0)
- KRT14 (keratin 14)
- FLRT2 (fibronectin leucine rich transmembrane protein 2)
- ADI1 (acireductone dioxygenase 1)
- PARP2 (poly(ADP-ribose) polymerase 2)
- DUSP4 (dual specificity phosphatase 4)
- MET (MET proto-oncogene, receptor tyrosine kinase)
- SLC7A11 (solute carrier family 7 member 11)
- KEAP1 (kelch like ECH associated protein 1)
- GBP1 (guanylate binding protein 1)
- ANP32A (acidic nuclear phosphoprotein 32 family member A)
- AKR1C1 (aldo-keto reductase family 1 member C1)
- HOXB2 (homeobox B2)
- TFF1 (trefoil factor 1)
- ALDH1A1 (aldehyde dehydrogenase 1 family member A1)
- NRIP1 (nuclear receptor interacting protein 1)
- TGM2 (transglutaminase 2)
- ALDH1A3 (aldehyde dehydrogenase 1 family member A3)
- TSKU (tsukushi, small leucine rich proteoglycan)
- AKR1C2 (aldo-keto reductase family 1 member C2)
- PDE4A (phosphodiesterase 4A)
- GNAS (GNAS complex locus)
- CCL2 (C-C motif chemokine ligand 2)
- UPK1B (uroplakin 1B)
- CXCL1 (C-X-C motif chemokine ligand 1)
- EFEMP1 (EGF-like fibulin extracellular matrix protein 1)
- EGFR (epidermal growth factor receptor)
- DKK1 (dickkopf Wnt signaling pathway inhibitor 1)
- PAPOLA (poly(A) polymerase alpha)
- LCN2 (lipocalin 2)
- HOXB7 (homeobox B7)
- TFPI2 (tissue factor pathway inhibitor 2)
- PSCA (prostate stem cell antigen)
- RAD23B (RAD23 nucleotide excision repair protein B)
- NFIB (nuclear factor I B)
- PPP2R5A (protein phosphatase 2 regulatory subunit B'alpha)
- PLAGL1 (PLAG1 like zinc finger 1)
- MSMB (microseminoprotein beta)
- MEIS2 (Meis homeobox 2)
- CYP1B1 (cytochrome P450 family 1 subfamily B member 1)
- EIF2S3 (eukaryotic translation initiation factor 2 subunit gamma)
- HNRNPD (heterogeneous nuclear ribonucleoprotein D)
- LAMB1 (laminin subunit beta 1)
- RREB1 (ras responsive element binding protein 1)
- PLK1 (polo like kinase 1)
- GABPB1 (GA binding protein transcription factor subunit beta 1)
- SCGB2A1 (secretoglobin family 2A member 1)
- HNRNPA3 (heterogeneous nuclear ribonucleoprotein A3)
- LPAR1 (lysophosphatidic acid receptor 1)
- DNAJC2 (DnaJ heat shock protein family (Hsp40) member C2)
- SLC16A3 (solute carrier family 16 member 3)
- SPART (spartin)
- ANXA1 (annexin A1)
- TRIP6 (thyroid hormone receptor interactor 6)
- DLD (dihydrolipoamide dehydrogenase)
- GPR171 (G protein-coupled receptor 171)
- YWHAE (tyrosine 3-monooxygenase/tryptophan 5-monooxygenase activation protein epsilon)
- TGFBR3 (transforming growth factor beta receptor 3)
- WWTR1 (WW domain containing transcription regulator 1)
- CXCL9 (C-X-C motif chemokine ligand 9)
- TLCD3A (TLC domain containing 3A)
- KRT13 (keratin 13)
- FOSL1 (FOS like 1, AP-1 transcription factor subunit)
- TCN1 (transcobalamin 1)
- TMPO (thymopoietin)
- PTGIS (prostaglandin I2 synthase)
- PDAP1 (PDGFA associated protein 1)
- SMAD3 (SMAD family member 3)
- ZBTB38 (zinc finger and BTB domain containing 38)
- DPT (dermatopontin)
- KYNU (kynureninase)
- COL5A1 (collagen type V alpha 1 chain)
- CYTIP (cytohesin 1 interacting protein)
- SFRP1 (secreted frizzled related protein 1)
- AKR1B10 (aldo-keto reductase family 1 member B10)
- ANP32B (acidic nuclear phosphoprotein 32 family member B)
- C6orf62 (chromosome 6 open reading frame 62)
- GABRP (gamma-aminobutyric acid type A receptor subunit pi)
- SUV39H1 (SUV39H1 histone lysine methyltransferase)
- IFI16 (interferon gamma inducible protein 16)
- LTF (lactotransferrin)
- PTN (pleiotrophin)
- SNRPE (small nuclear ribonucleoprotein polypeptide E)
- SRGN (serglycin)
- SEC22B (SEC22 homolog B, vesicle trafficking protein)
- CXCL8 (C-X-C motif chemokine ligand 8)
- SLIT2 (slit guidance ligand 2)
- MDK (midkine)
- PTPRC (protein tyrosine phosphatase receptor type C)
- STX1A (syntaxin 1A)
- THBS1 (thrombospondin 1)
- FSCN1 (fascin actin-bundling protein 1)
- AHNAK2 (AHNAK nucleoprotein 2)
- ZFP36L1 (ZFP36 like 1 zinc finger CCCH-type)
- HNRNPH1 (heterogeneous nuclear ribonucleoprotein H1)
- IL7R (interleukin 7 receptor)
- EIF4B (eukaryotic translation initiation factor 4B)
- PDGFA (platelet derived growth factor subunit A)
- NIBAN1 (niban apoptosis regulator 1)
- PIK3R1 (phosphoinositide-3-kinase regulatory subunit 1)
- RNF167 (ring finger protein 167)
- DPYD (dihydropyrimidine dehydrogenase)
- ALDH3A1 (aldehyde dehydrogenase 3 family member A1)
- MLLT11 (MLLT11 transcription factor 7 cofactor)
- NID1 (nidogen 1)
- PTX3 (pentraxin 3)
- VTCN1 (V-set domain containing T cell activation inhibitor 1)

Set: BRD-A19037878_trichostatin A_NCIH2073_6.0_h_10.0_um
